# HSPD1

Organism: Homo sapiens
Source: Harmonizome dataset CM4AI KOLF21J CRISPRi Gene Perturbation Atlas
Set type: gene perturbation
Association: gene-gene perturbation associations by differential expression of gene A following perturbation of gene B
Measurement: gene expression by RNA-seq

heat shock 60kDa protein 1 (chaperonin). This gene encodes a member of the chaperonin family. The encoded mitochondrial protein may function as a signaling molecule in the innate immune system. This protein is essential for the folding and assembly of newly imported proteins in the mitochondria. This gene is adjacent to a related family member and the region between the 2 genes functions as a bidirectional promoter. Several pseudogenes have been associated with this gene. Two transcript variants encoding the same protein have been identified for this gene. Mutations associated with this gene cause autosomal recessive spastic paraplegia 13. [provided by RefSeq, Jun 2010] (NCBI Entrez Gene Database, 3329)

Increased expression (314):
SLC24A5, BMP8B, DPF3, AKR1C1, PNMA6A, LRRC66, MEIOB, ANKRD61, MPZL3, YOD1, C22orf23, FIBIN, FZD8, ZNF491, ELAPOR1, SACK1E, ZBTB32, MYOM3, CCDC73, IP6K3, TEKTIP1, PWWP3B, SPATA20, HAP1, ADGRG3,
VILL, KCNAB1, NEUROD1, MYO3B, PLCXD3, RSPH10B2, NPIPB2, EID3, CD79B, MYCT1, KCNRG, FBLN7, BMP8A, CCDC85A, FETUB, NUDT8, ADAD2, ASPG, STARD6, CD300A, SPOCD1, XCL1, TRPA1, GRIN2C, CHD5,
EIF1AD, LGALS4, HLA-DPA1, ATG4A, COMMD3, SH2D2A, ETV2, RAD50, SLC22A6, LTBR, PFKFB1, NPIPA5, TMPRSS5, ASMT, UBE2M, TRPV4, SFTPD, SLC25A20, SPATC1, STK31, PCP4L1, FSCN3, TMEM196, FZD1, ACSL5,
SHE, CYSRT1, TLR7, PCDHA9, PCDHA4, ZNF25, LIPG, MC1R, PRR19, FAM3D, TMPRSS11D, XKR3, PLEKHG4, RASAL3, ZNF284, POMC, C5orf58, NHLRC1, ZNF575, HAPLN1, OR2A12, IAPP, LRIT3, CIDEB, SLC22A25,
AMHR2, COL6A3, PANX2, CCDC13, ENPP4, COL20A1, AGTR1, DNAL4, MUC1, OR10AG1, NOXO1, TTC39A, TOMM20L, PKD1L2, PCDHGC3, SLC25A45, PARVG, FAM131B, CCL5, FGL2, EXO5, SLC12A3, ALKBH6, C3, GRHL3,
NECAB2, FGD2, ZNF503, MPPED1, AKAP14, SLC26A8, CTRL, ALOX15, SLC22A13, GPR78, VMO1, PSKH2, TRIM54, DRD2, APBB1IP, CRHR1, VWA2, MROH8, SEC14L6, SEC14L3, SIAH3, RNF128, FBXO48, PEAK3, CDH12,
CDH18, DCLK2, CDHR5, ALKAL1, ZSCAN16, ERICH6B, GOLGA6B, C11orf16, NIPAL3, CALB2, TAFA1, CD52, DEUP1, KLK2, LRRC17, FLRT1, MYH7B, C4orf36, NKX6-2, NOTCH4, NAT1, THSD8, GLIPR2, LRRN4, NKAIN2,
SPATA31H1, SAXO5, LHX8, SLC38A8, LINC02560, SLCO2B1, MXRA8, CFAP90, H2BC26, PLD6, AGER, H4C4, HTR1D, LOC124902694, SYT15B, SDR42E2, B9D2, FCER1G, FAM81B, CLNK, NKPD1, ANGPTL3, CLDN15, ZNF524, KCTD4,
FKBPL, LAT, SLC34A1, C10orf95, KCNH4, GH1, CAPN6, CRB3, TMEM184A, ANXA2R, CHTF8, MAFK, EYA4, MADCAM1, DCST2, ICAM5, VIPR2, ASCL2, KIF12, TMEM81, JPH2, PAQR6, FAM53A, TFAP2E, FNDC5,
TMEM132E, ABCG2, RHPN1, SLC14A2, HDAC10, PLBD1, CERKL, GUCY1B1, ESYT3, CRACDL, NPIPB15, CABP7, ROPN1B, FAM25G, SLC24A4, MAPK15, KMO, PRSS50, ZMYND15, CYBB, NGFR, BANK1, PSPN, NGB, C1QTNF12,
SEC63, CRLF3, RAB43, KIAA0319, ETV4, KTI12, SH2B1, CCDC60, STAC3, HRC, PRRX2, LDHD, PTPRZ1, DHFR, ZFYVE19, NTNG2, SLC25A18, STC1, IL11RA, RIPPLY3, RAB6B, GDPD5, NT5DC1, RBM18, NEK7,
ROCK1, CRIPTO, ZDHHC18, MBP, LDB2, VPS8, CPNE4, GNE, FAF1, FAABTP, PRPS2, SLC35E4, NR2C2AP, UBE3B, LASP1NB, AP3M2, PTRH2, WRNIP1, ISG20, ZNF543, STK3, TMEM25, NLRX1, ERG, LRIG2,
RIPOR2, ENO1, GULP1, GLRX5, QPCTL, PGK1, TTLL3, ANKRD11, DPH6, MSH6, DCDC2C, RPSA2, DEPDC1B, RAP1GDS1

Decreased expression (115):
SLC5A10, PRR14, TENT5A, RNF19B, PRDM14, ZNF689, UQCC4, SHD, GPATCH3, SLC43A1, DDX28, BEGAIN, ITPRIPL1, VEGFC, C5orf63, MEF2D, DCUN1D3, CCDC63, CFAP77, DNAAF11, HASPIN, TMEM94, ZNF526, TMPRSS7, NBPF14,
FASTKD3, PIWIL2, GRHL1, MEGF9, ZBBX, STARD5, TMEM185A, OXSM, C16orf46, LRPAP1, SAMSN1, G0S2, APBB1, PNPO, SLC27A2, MRPL58, INTS6L, MUC3A, EIF3K, NCOR1, VARS1, MYRFL, KNOP1, ADCY9, RASGEF1B,
CCNI, CCL2, B4GAT1-DT, CCDC144A, NPR2, SLC39A1, IER3, LRP1, DDX50, GP6, CDK5R1, PIGA, ZNF860, DBNDD2, SLC67A2, SLC25A14, FAM89A, RBM3, DELE1, ZC3H6, CTSD, RYR1, ZNF706, SEC31A, BRD3OS,
CC2D1B, ZNF772, ZC3H7A, PNP, CGGBP1, ZNF518A, SORCS1, PRPF31, MTDH, ZNF563, MEGF8, TENT4A, HIGD1A, ARID1B, ATP10D, INMT, SLC9A1, ATP1A3, ZNF578, CHN2, KDF1, MGAT3, CREBL2, CLCN6, FERMT2,
CCNJL, RGS17, CENPI, SLC30A6, QRICH1, UQCC1, WDR44, BDH2, C17orf75, P2RX4, NSD2, PHLDB1, CEMIP, MYOZ3, PTPN6
